Set: LJP007 A549 24H-ibrutinib-1.11
Species: Homo sapiens
Database: Enrichr library LINCS L1000 Chem Pert
Set type: genes differentially expressed after treatment with a drug or compound
Resource: https://clue.io/

Up-regulated or higher (3):
STAT1 ASS1 STC2

Down-regulated or lower (7):
- WWTR1 (WW domain containing transcription regulator 1)
- CRABP2 (cellular retinoic acid binding protein 2)
- LOC100505650
- ATXN1 (ataxin 1)
- RGS2 (regulator of G protein signaling 2)
- HOPX (HOP homeobox)
- SRPX (sushi repeat containing protein X-linked)
